Set: CPC006 MCF7 24H-BRD-K57080016-80.0
Species: Homo sapiens
Database: Enrichr library LINCS L1000 Chem Pert
Set type: genes differentially expressed after treatment with a drug or compound
Resource: https://clue.io/

Up-regulated or higher (39):
- ASRGL1 (asparaginase and isoaspartyl peptidase 1)
- TM4SF1 (transmembrane 4 L six family member 1)
- CCHCR1 (coiled-coil alpha-helical rod protein 1)
- DYNC1LI2 (dynein cytoplasmic 1 light intermediate chain 2)
- AKR7A2 (aldo-keto reductase family 7 member A2)
- ADCYAP1 (adenylate cyclase activating polypeptide 1)
- DUSP22 (dual specificity phosphatase 22)
- CFH (complement factor H)
- BTF3P11 (basic transcription factor 3 pseudogene 11)
- PSMB10 (proteasome 20S subunit beta 10)
- KIAA0319L (KIAA0319 like)
- CCND2 (cyclin D2)
- PNP (purine nucleoside phosphorylase)
- STK10 (serine/threonine kinase 10)
- PKIG (cAMP-dependent protein kinase inhibitor gamma)
- ADH5 (alcohol dehydrogenase 5 (class III), chi polypeptide)
- SLC27A3 (solute carrier family 27 member 3)
- ACTL7A (actin like 7A)
- SNCA (synuclein alpha)
- PPP1R14D (protein phosphatase 1 regulatory inhibitor subunit 14D)
- APOE (apolipoprotein E)
- CUL5 (cullin 5)
- TAF1A (TATA-box binding protein associated factor, RNA polymerase I subunit A)
- DPM2 (dolichyl-phosphate mannosyltransferase subunit 2, regulatory)
- ZWINT (ZW10 interacting kinetochore protein)
- GPX3 (glutathione peroxidase 3)
- HLA-DRA (major histocompatibility complex, class II, DR alpha)
- ITGA2 (integrin subunit alpha 2)
- TRIM13 (tripartite motif containing 13)
- FRZB (frizzled related protein)
- H2BC4 (H2B clustered histone 4)
- EI24 (EI24 autophagy associated transmembrane protein)
- CDC14B (cell division cycle 14B)
- CACTIN (cactin, spliceosome C complex subunit)
- CBLL1 (Cbl proto-oncogene like 1)
- PYGL (glycogen phosphorylase L)
- MAPRE3 (microtubule associated protein RP/EB family member 3)
- TMEM230 (transmembrane protein 230)
- ASB4 (ankyrin repeat and SOCS box containing 4)

Down-regulated or lower (53):
- ADAM23 (ADAM metallopeptidase domain 23)
- ADGRE3 (adhesion G protein-coupled receptor E3)
- ALOX12 (arachidonate 12-lipoxygenase, 12S type)
- ALOX12B (arachidonate 12-lipoxygenase, 12R type)
- AMACR (alpha-methylacyl-CoA racemase)
- ANO10 (anoctamin 10)
- ANXA5 (annexin A5)
- APAF1 (apoptotic peptidase activating factor 1)
- APOA1 (apolipoprotein A1)
- APOC4 (apolipoprotein C4)
- ARHGAP15 (Rho GTPase activating protein 15)
- ARHGAP26 (Rho GTPase activating protein 26)
- ARL1 (ARF like GTPase 1)
- ASGR2 (asialoglycoprotein receptor 2)
- ATP8B4 (ATPase phospholipid transporting 8B4 (putative))
- BCLAF1 (BCL2 associated transcription factor 1)
- BHLHE40 (basic helix-loop-helix family member e40)
- BLCAP (BLCAP apoptosis inducing factor)
- CA4 (carbonic anhydrase 4)
- CD47 (CD47 molecule)
- CDC16 (cell division cycle 16)
- CDC40 (cell division cycle 40)
- CDKL5 (cyclin dependent kinase like 5)
- CLTB (clathrin light chain B)
- CPNE6 (copine 6)
- EED (embryonic ectoderm development)
- FDFT1 (farnesyl-diphosphate farnesyltransferase 1)
- FERMT2 (FERM domain containing kindlin 2)
- FOLH1 (folate hydrolase 1)
- FXYD3 (FXYD domain containing ion transport regulator 3)
- GUCY1A2 (guanylate cyclase 1 soluble subunit alpha 2)
- HDAC6 (histone deacetylase 6)
- HES1 (hes family bHLH transcription factor 1)
- HLA-DMA (major histocompatibility complex, class II, DM alpha)
- IL1B (interleukin 1 beta)
- JUN (Jun proto-oncogene, AP-1 transcription factor subunit)
- LILRB3 (leukocyte immunoglobulin like receptor B3)
- MAPKAPK5 (MAPK activated protein kinase 5)
- MBD3 (methyl-CpG binding domain protein 3)
- MYL9 (myosin light chain 9)
- POP4 (POP4 ribonuclease P/MRP subunit)
- PRAF2 (PRA1 domain family member 2)
- PSME2 (proteasome activator subunit 2)
- PTPRK (protein tyrosine phosphatase receptor type K)
- RAC2 (Rac family small GTPase 2)
- RPN1 (ribophorin I)
- STAT5B (signal transducer and activator of transcription 5B)
- TCF12 (transcription factor 12)
- TGFBR2 (transforming growth factor beta receptor 2)
- TIMM17B (translocase of inner mitochondrial membrane 17B)
- TRAM2 (translocation associated membrane protein 2)
- TWF2 (twinfilin actin binding protein 2)
- ZSCAN12 (zinc finger and SCAN domain containing 12)
